# BRD-K94127894_-666_HA1E_6.0_h_10.0_um

Organism: Homo sapiens
Source: Harmonizome dataset LINCS L1000 CMAP Signatures of Differentially Expressed Genes for Small Molecules
Set type: small molecule perturbation
Association: gene-small molecule associations by differential expression of gene following small molecule perturbation
Measurement: gene expression by L1000 assay

Increased expression (35):
- 1060P11.3
- ASS1 (argininosuccinate synthase 1)
- C1R (complement C1r)
- C1S (complement C1s)
- CFB (complement factor B)
- CHI3L1 (chitinase 3 like 1)
- COL5A2 (collagen type V alpha 2 chain)
- COMP (cartilage oligomeric matrix protein)
- CP (ceruloplasmin)
- CTSB (cathepsin B)
- CXCL5 (C-X-C motif chemokine ligand 5)
- EFS (embryonal Fyn-associated substrate)
- HAPLN1 (hyaluronan and proteoglycan link protein 1)
- HSD17B11 (hydroxysteroid 17-beta dehydrogenase 11)
- LGALS8 (galectin 8)
- MKNK1 (MAPK interacting serine/threonine kinase 1)
- MME (membrane metalloendopeptidase)
- MMP9 (matrix metallopeptidase 9)
- MT1M (metallothionein 1M)
- NEFH (neurofilament heavy chain)
- NLRP2 (NLR family pyrin domain containing 2)
- PLOD2 (procollagen-lysine,2-oxoglutarate 5-dioxygenase 2)
- PLSCR3 (phospholipid scramblase 3)
- PSMD2 (proteasome 26S subunit ubiquitin receptor, non-ATPase 2)
- PTN (pleiotrophin)
- RARRES1 (retinoic acid receptor responder 1)
- RGS2 (regulator of G protein signaling 2)
- RUBCNL (rubicon like autophagy enhancer)
- SERPINB5 (serpin family B member 5)
- SLC11A2 (solute carrier family 11 member 2)
- SRC (SRC proto-oncogene, non-receptor tyrosine kinase)
- TCF4 (transcription factor 4)
- TFRC (transferrin receptor)
- TM4SF1 (transmembrane 4 L six family member 1)
- TSPYL5 (TSPY like 5)

Decreased expression (21):
JCHAIN, LMO2, TLR4, CXCL14, IGLL3P, TMEM176B, CDH11, ABAT, IGHM, CASP7, HHEX, SEL1L3, CTSC, GUSBP11, SMCO4, F2RL1, KCTD12, MTERF3, IGL, MAP4K4, VCAN
